Gene list: Profiles Vil-Creptko Intestinal Cyrpts GSE143695 1
Species: Mus musculus
Database: Enrichr library RNAseq Automatic GEO Signatures Mouse
Study: GSE143695
Set type: genes differentially expressed between conditions of a GEO RNA-seq study

Up-regulated or higher (250):
Igkv17-127, Tm4sf20, Dixdc1, Lgmn, Tymp, GM15662, Ugt1a7c, Reg3b, Gm11545, Ndufs5, Piwil2, Papss2, Cyp4a10, C87414, Glrx3, Retnlb, Meis3, Pde4c, Il3ra, Gm6882, Ces2c, Blnk, Xlr3a, Ccng1, Gkn2,
Ndufb4, Eif4ebp1, Cyp3a11, Slc49a4, Nkrf, Ces2d-ps, Sqor, Gmds, Nat14, Grk5, Amy2a4, Adh4, Ighg2b, Ugdh, Hsd17b13, Gdf9, S100a16, Lsm7, Themis3, H2bc4, Defa5, RP23-402O17.1, Aldh2, Chd5, Tst,
Pspc1, Gm12895, Syngr1, H3c14, Defa33, Atraid, Tsku, Gip, Med9, Abhd6, Cndp1, Jchain, Snrpc, Hsd17b11, Parl, Oplah, Lipo3, Sdcbp2, Adtrp, Capg, Dbndd2, Gstm1, Parp16, Cln8, Enpp3,
Hsd17b6, Ccdc91, Mt1, Akr1c13, Abcc3, Dnai4, Noxred1, Hmox1, Tbc1d15, Snrpn, Dok3, Dnhd1, Psph, Slc25a20, Dynlrb1, Dnajb4, Barx2, Reg3g, Defa20, Mrm1, Amy2a1, Lrrc75b, Defa37, Gsta4, Jag2,
Etfb, Dctd, Klf7, Akr1b8, Cyp51, Nkain1, B3galt5, Aprt, Gsta2, Pnpla1, Slc13a1, Atox1, Dnaaf9, Slc39a4, H13, Cimap1b, Pilrb1, Abat, Gclc, Ptgr1, Ighv14-2, Bax, Ephx1, Ugt1a6a, Ebpl,
Atpaf1, Nsun3, Snx7, Churc1, Col11a2, Klrc2, Rab31, Cck, Fam162a, Dync2h1, Gsta1, Bkgd, Abcb1a, RP23-281F13.1, H2bc9, BC003331, Prrx1, Aldoc, Guk1, Tff1, Hoxa3, Scn8a, As3mt, Gm20574, Igkv6-32,
Lama5, Zmat3, Akr1b7, Rpl27, Panx1, Kazn, Inf2, Zmpste24, Ighg1, Sult6b2, Hsdl2, Pmaip1, Ugt1a5, Cemip, Pla2g2a, Nr1h5, Ckb, Aldh1a7, Dnah10, Cyp2d22, Trpv6, Gm10787, Fbl, Plekha8, Mgmt,
Cpb1, Cfap97, Mroh7, Zmynd8, Myo7a, Gm13857, Oma1, Ces1f, Gdf15, Ada, Chrnb2, Rbbp8, Pin4, Fdx1, Gkn1, Lars2, H1f2, Heg1, Otop3, CAAA01147332.1, Nptx2, Cyp3a25, Ugt2b5, Atrn, Hexa,
Fdxr, Eda2r, Hacl2, Asns, Slc22a5, Amy2a2, Ncoa4, Phlda3, Anxa13, Wnt4, Ssc5d, Htatip2, Zfr2, Amy2a3, Abcd3, Amotl1, Nfkbiz, Stab1, Kcnd1, Col20a1, Aoc3, Igkv9-124, Aldh1a1, Pigl, BC048546,
Defa22, Trip6, Gsta3, Sco2, Efna1, Rps27l, Scarb1, Zfp532, Cela1, Dglucy, Mical2, Slc28a2, Defa21, Cyp4f40, Bco1, Mgst2, Smlr1, Igkv8-30, Tbc1d5, Ero1a, Gm12896, Ascc1, Slc26a2, Kcnk10, Igkc

Down-regulated or lower (250):
Man2b2, Zfp111, Cops6, Snx17, Fam3a, Gvin-ps5, Prss23, Ppfia3, Cenpb, Hdhd3, Tyw2, Preb, Dennd2d, Cptp, Pigm, Wbp1, Cand2, Hdac2, Rapgefl1, Ccdc167, Pmm2, Rgp1, Rab3d, Lig3, Erln,
Ttc39a, Lzts3, Zfp768, Pogk, Trpm5, Rfx5, Zfp672, Slc17a4, Fadd, Armcx3, Tpsg1, Gmppb, Ifitm3, Tubgcp6, Ankle1, Gsdmc3, Eme2, Slc35b2, Apoc2l, Rnf123, Knstrn, Ctdsp1, Prelp, Avil, Arfgap1,
Yy2, Sapcd2, Pmpca, Nelfe, Plpp5, Spib, Nsa2, Zfp687, Gtpbp3, Ubxn6, Mettl26, Eme1, Ndufaf8, Arfgap2, Irag2, Selenom, Arl16, Use1, Hectd3, Amigo1, Rnpepl1, Cnpy2, Tomm40l, Trub2, Kdf1,
Dbnl, Btnl2, Pklr, Ccdc17, Ndufaf3, Gsdmc4, Tkfc, Stx4a, Pnpo, Inpp5e, Chtf18, Sema3b, Arpin, Plekhn1, Dnlz, Pgghg, Qng1, Dao, Rprd1a, Rnase1, Miga2, Elmo3, Susd2, Zfp27, Cog1,
Gm44578, Emc10, Antkmt, Endov, Rnf167, Atg4d, Grtp1, Pafah1b3, Rhbdd2, TAZ, Guca2a, Vps52, Tspan1, Ubald1, Lect2, Pex39, Cdkn3, Msto1, Hgfac, Pgm3, Htra2, Rprd1b, Slc52a2, Timcc, Pin1,
Ticam1, Ssr4, Mpnd, Tmem214, Dcxr, Sh2d6, Pdzd11, Mrpl17, 9930111J21Rik2, Babam1, Uap1l1, Eef2kmt, Bckdk, Fahd2a, Lrrc26, Tmem184a, Zfp324, Fem1a, Nol7, Zfp764l1, Erfe, Comtd1, Ppp1r11, Arfrp1, Donson,
Golt1a, Vwa5a, Exoc8, Sprr2a2, Coq4, Gm27228, Pnliprp2, Krcc1, Pomgnt1, Ric8a, Gm27149, Mus81, Tmem238, Pyurf, 1810009A15Rik, Btnl1, Gvin1, Smarcc2, Irf7, Sh2d7, Rab24, Naa10, Ptrh1, Ly6e, Slc25a1,
Abcf3, Mavs, Ddx56, Nnt, Pycard, Oas1g, Apeh, Noxo1, Gvin2, Sack1e, Gprin1, Esrp2, Insrr, Tyms, Slc25a11, Enpp7, Prpf31, Hspa1a, Med16, Crebzf, Btbd6, Pck2, 2310033P09Rik, Elp5, Ceacam18,
Pet100, Zfp113, Pofut1, St6galnac2, Gvin-ps3, Klk1, Pex19, Nagk, Galk1, Rbck1, Cd2bp2, Tedc1, Raver1, Acp2, Tinf2, Creb3l4, Mrpl41, Cacfd1, Adamtsl5, Yif1a, Pex10, Gm37515, Mtrf1l, Pnkp, Tmem176a,
Rnaseh2c, Btg2, Taf10, Uba7, Gm43498, Slc7a9, Frat1, Srpra, Micos13, Zfp612, Apobec3, Tbl3, Tmem176b, Mlst8, Mthfsd, Zfp950, Gapdhrt, Tead3, AC149090.1, Tmem86b, Ghrl, Slc25a10, Gsdmc2, Rfc4, Mrps2
